Organism: Homo sapiens
Source: Enrichr library LINCS L1000 Chem Pert
Set type: genes differentially expressed after treatment with a drug or compound
Resource: https://clue.io/

Up-regulated or higher (189):
CHD8, AQP1, KANSL2, ANP32A, TCF12, MAGOHB, AKAP9, C11orf71, CDHR1, IRS4, CCR9, SZRD1, CEP104, TLCD3A, MAP2K3, AASS, KRT5, ERG, LOC57399, GABRB3, HSD17B11, CCL25, HNF4A, CACNG5, CDK4,
KIAA0753, CHMP4A, MSX1, PRPF18, BORA, LAP3, CALU, C5, DDX18, ADCY2, FBXO9, CFDP1, ZNF512B, KIF18B, RBKS, NUDT7, HTATSF1, NOX4, SMNDC1, HSPH1, CDH3, JPT1, NREP, EAPP, JPT2,
CALM3, NPHP4, EPHX2, DSG2, TANC2, H2BC4, NR0B2, TBC1D9B, ABCA5, C1orf116, NABP1, FBXL12, MOCS2, ARF3, DDX31, FOXC2, ABR, ARHGEF10, SLC29A1, HEMK1, GPKOW, RNF167, CEP41, UBQLN2, RELB,
TGFB2, REG1CP, TAF4, G6PC2, CPD, DDX28, EI24, HIGD1B, PTPN21, P4HA2, SLC27A3, ERBB3, CAP2, TXNRD1, CBX3, YME1L1, CCDC59, CEACAM1, CACNG4, ENTREP3, LDAH, GJA9, UBE2C, APOE, A4GALT,
CACNA1D, OGFRL1, TRAM2, WASHC3, HACL2, FLJ42627, BCL7C, BTF3P11, RAD50, B9D2, IGHM, CRX, RHOV, HMGA2, INKA2, DNASE1L2, ODR4, LDHA, AHSG, PRCP, BSPRY, CAV2, GIN1, ARHGEF3, DSTNP2,
AP2S1, CCND2, DICER1, MAGI1, DYRK2, DYSF, ATP2B3, UBTD1, PTPN22, VWA7, TCF3, ABI2, HDGFL3, PLCE1, DSTN, AIRIM, AKAP8L, ITGA4, PTK2B, CD44, FAM174C, UGGT1, HLA-DRB4, MPP3, TAF1A,
ACTG1, GRIK1, APOO, PCBD1, CBLL1, DYNC1LI1, DYNLT3, NR0B1, NPEPL1, TCERG1, ITM2B, CAPN10, ITGB1BP1, GPR75, IVNS1ABP, HSP90B1, AK2, GRIK2, MELK, IVD, ASRGL1, KIF5C, UNC93B1, FOXRED2, GPC4,
ELF5, ITGB5, NAXD, EXOSC4, NPAT, COL1A1, HOMER2, TBC1D1, HLF, TGOLN2, CDK13, HNF4G, BAP1, UTP14A

Down-regulated or lower (269):
MEF2C, EVA1B, PECR, ELMO1, HS6ST1, APPBP2, FZD7, BTN3A1, ZSCAN18, ELP5, DBI, HFE, CAPRIN1, CALHM2, CDH18, H2BC8, SKIC8, PSME1, RADX, ADAMTS2, NPEPL1, KCNN2, COPB2, CCDC92, TRIM2,
CD55, TOP2A, ACSBG1, CASK, DNASE2, PUF60, C2CD2, DNAJC6, ABCC8, B4GALT7, ACTB, DCK, BLOC1S1, PRKACA, DEPDC5, SUGCT, NELFB, EXOSC2, ATP8B2, CRYBB1, CNTNAP1, CD47, FOXO3, CCL18, EDNRB,
CTAG2, ST6GALNAC2, CDC14A, EIF5A, ATP6V0A2, CALR, CD27, CPNE6, BABAM2, CDKL5, AJAP1, ATRX, CPS1, GP2, STAMBP, EVX1, BBIP1, CSTF1, AP1S2, SHB, OXSM, IFT74, PRMT8, UFM1, ALDH6A1,
DAG1, TEDC2, CSPG4, PCM1, PEBP1, COL4A6, CTTN, LMF2, CLEC5A, GNB3, GABBR1, COL1A1, TIMM17B, CAPNS1, ALDH3B1, DLK2, AKT1, RPL23AP7, GREM1, FAM215A, BCLAF1, MINDY1, CSF1, ADGRB3, OXCT1,
EPRS1, ZC2HC1C, FLAD1, FH, AKR1D1, CEACAM5, COBLL1, KIFBP, CWH43, COL10A1, DHX9, CDKN2D, ERAL1, AKAP6, ARID1A, KCNK15, SKP1, ARHGAP33, KDSR, CD1B, CROCCP3, CSF2RA, DNAJB6, MIR9-1HG, LRRC41,
BMAL1, ACTR5, CADM4, NALF2, COPE, CRB1, NRXN2, HBB, CTSE, FAM50A, GCAT, AP1S1, B9D1, GRB14, FERMT2, SHC1, ATP6V0C, NPRL3, EIF2B3, FDFT1, LINC01565, ADCY2, ATP6V1D, CLUL1, EBP,
FN1, CASKIN2, FAM53B, CES3, LSR, TFDP1, DUSP3, GPLD1, ERN1, C14orf93, LINC00574, C19orf53, PTK2, ATF7IP, EGFR, GPATCH3, GRK3, ADO, HLA-DMA, ADK, CCT3, CCT8L2, HMGCS1, SNHG20, AQP1,
EFNA4, ENPP1, IDH2, ASAP3, POU4F3, CDC25A, CDC14B, DEGS1, BRIX1, DLD, CR2, CMAHP, DAAM2, TXNL4B, H2AC8, CPSF7, GNG11, CAND1, COMT, DAXX, NPRL2, NTRK2, ELAVL4, AAGAB, TOR1A,
DPF2, FXYD7, EIF4G1, NGRN, GFI1B, CCZ1, PIK3R4, COX7A2, GAB2, LHCGR, EPB41L1, APAF1, NDUFS3, RMC1, ATP5MJ, CD69, ETV5, CALM3, STAT5B, BCAP29, CD84, ACACA, KANSL1L, GAST, ACOT7,
ASB1, NIBAN1, WDR83OS, PRKACB, CLIC4, ATP7A, HROB, CAPN1, BHLHE40, ARTN, ELF4, GTF2A1, RPN1, COL5A1, AOAH, CD86, CREBZF, CACNB1, COL18A1, CDIP1, CBLB, RRN3, ETF1, ERG, GPRASP3,
PPP1R7, CD82, PIGB, ABCD1, FXR1, C6orf120, CREBBP, CLN3, ADI1, CHKA, VCAN, GTPBP4, DPT, COPZ1, TENT4A, NT5DC2, CALM1, SMARCA4, MYL9

Gene set: CPC006 A375 24H-parthenolide-10.0
